Organism: Homo sapiens
Source: Harmonizome dataset LINCS L1000 CMAP Chemical Perturbation Consensus Signatures
Set type: small molecule perturbation
Association: gene-small molecule associations by differential expression of gene following small molecule perturbation
Measurement: gene expression by L1000 assay

Increased expression (298):
GNG13, SCCPDH, LGALS13, TECTA, FOXI1, IL3, TSBP1, LAG3, HLA-F-AS1, INPPL1, ETFA, STK25, KISS1, H2BC14, PRDM9, CLTA, COL19A1, FBXW10B, RPL38, PARVB, TPM1, GPLD1, NPVF, IFNA4, GLRA1,
NME1, RPS6KA6, RPL5, MMP27, HTR1D, LINC00588, CHD2, SLC2A4RG, CFAP68, NSUN5, GRPR, KRTAP2-4, GPR31, GSE1, ZIC4, ANKMY1, LRP5L, ASIC1, ADRA1D, DDB2, RBMY2FP, SLAMF1, SFTPB, SEC14L3, RCVRN,
GRM4, CLEC1A, RBCK1, TRPC5, PTPN9, KCNJ10, PPME1, WSCD2, BFSP2, DOCK9, TPX2, DESI1, TRIM48, NFE2L3, RNPEP, B3GAT3, KCNC4, JADE1, PRR14L, SNRPF, TRPM2, MC2R, RPL13P5, ANAPC15, RUNX2,
LINC01278, PLP2, FAM114A1, SUPT16H, FAM76A, NPBWR2, BDH1, TM4SF4, SLC25A6, SH2B1, DNMT1, LINC00652, PLEK2, AICDA, MED15, ITGA3, AP2B1, HSD3B1, KRTAP9-9, IFNA21, WDR74, SLC25A42, IFNA7, NPLOC4, RBMX,
MED4, HMGB1, CYP2U1, CA1, MMP24, FSHR, KDM8, MET, COL7A1, EOLA2-DT, GSK3A, CAPN10, HCN4, HMGA1, POU1F1, OR52A1, FXYD5, CBX1, PSMD1, CTNNA3, POMZP3, SLC25A15, LBH, PSORS1C1, FN3KRP,
RBM26, ULK4, GARNL3, CHRM5, SLCO1B3, HIGD2A, BTG4, ZMYND8, SAMM50, APOBEC1, ADARB1, TMCO6, SCN10A, PLXNB2, SMARCAL1, HSF2BP, NONO, NDUFA10, CYP3A43, RGS11, CEACAM6, C2CD3, CNR2, ABCB11, CTDSP1,
ARAP1, KRT84, DAPK2, LRRC14, LUZP4, CDHR1, POLDIP3, ZYX, CEACAM5, TCIRG1, LATS1, OR6A2, AKR1C4, USH2A, SLC10A1, ATXN3L, MGST2, TBX5, PRPF19, PSMB2, POU2F3, KCNH1, LY75, SSB, CDH17,
PRR14, NTS, ZNF638, LAMP3, ZNF80, NPY6RP, LTBP2, RRM1, ATIC, PCDH11X, VPS53, CPSF1, AZF1, FAT1, RRP7A, STOML2, GDF11, FOXD3, SLC34A2, FOXN1, FSTL3, GABRB3, EFNA2, ZNF280B, PFN1,
KCNV2, CST2, PRAMEF11, PKM, DAZAP1, CEP250, GRM7, TSPAN32, SMG9, NAGA, CFHR5, HES2, RNF32, HOXB2, CUL4A, EDC4, ZNF532, EIF4H, HMGB3, PXN, BAIAP2L2, MRC2, GYS2, PKD1, MPST,
GTF2H4, NR1I3, CD1D, LSM14A, TNS2, FOXK2, SPP2, ATXN8OS, CLN6, DDX17, PSG3, GGA3, TGM2, GTSE1, APBA3, HTR3B, MID2, IFNA5, XPO1, SIX1, TBC1D29P, BCS1L, TNNI3K, STX16, HSF1,
KLHL3, WNT3, NSUN7, EPHA2, ALG12, CNGB3, TAS2R7, TSHR, OR1A2, CBLN1, RBFOX2, CKAP5, NPHP1, HDGF, PMPCA, ABCA4, MTMR7, PDS5A, POLRMT, CYP1A2, CNTFR, PERP, PRDM5, NAXD, DDX1,
SPATA20, DCHS2, GABRA6, RIC3, PTPN7, TTC31, PHB2, CDKL5, SERTAD3, THAP4, OR1A1, MLPH, FLII, DUS1L, ARID1A, VENTXP1, RGR, H2BC3, BAAT, TFDP3, LCT, CPLANE1, GGA2

Decreased expression (200):
PPIA, RPS18, RPS10, RPS23, RPL23A, PSME3IP1, AKIRIN1, CDH22, RPL7A, CLINT1, ATF7IP2, CFL1, HOXD3, SOD2, CTRB2, CD177, DSC2, GOLPH3L, NSUN3, SLC9A6, CHIC2, NT5C2, PINK1, CLCN1, SH3YL1,
RPS15, CELA2A, MEF2A, MIS12, ENTPD7, PNP, DOCK4, HOXC4, SYT5, INS, MCUB, SLC18A3, WWOX, CA4, PSPH, RPL37A, MARCHF3, PENK, NHLH1, HSPBAP1, CGRRF1, NPY, PNLIP, ITPKB, RPLP1,
MT1M, MEIS2, CWH43, HOXD10, HIBCH, TNFAIP6, NMB, MANF, RAD9A, ERC2, RPS27, FAM171A1, PTH1R, SYNDIG1, MAGEL2, ZNF189, B4GALT4, FICD, BCAS1, TRIB2, ZNF423, SLC31A1, MYNN, TMEM38B, HECA,
BDKRB1, GREB1, ATP6V0A2, UGT2A3, CLN8, FIG4, PDCL, MPC1, CENPQ, MXI1, FER, BCAS2, MAD2L1BP, IL1A, GNG7, GAP43, CCNH, HOXD11, UBE2J1, DNAJB1, CPA1, ARHGEF4, SREK1IP1, ENOX1, PTN,
JADE3, GDPD3, EML1, MAOB, ACACB, CYP27B1, IQGAP2, RBM17, SPCS3, SLC35E3, OSBPL2, ADGRA3, TMF1, PPP2R2B, TTYH1, TSPAN31, SQOR, ZNF124, TMEM127, GAS1, LY96, ARHGEF18, EFCAB11, C14orf132, CTRC,
FKBP14, RGL1, PLP1, ZNF165, GCG, MEOX1, LEMD3, TSPYL4, CDKN1C, GPM6B, TMEM50A, GDPD2, IRF4, ABHD6, CPT2, TGFBR3, ABHD18, PIP4K2C, KCNE4, RPL39, CYP46A1, UGDH, MAGEH1, MCUR1, ING1,
TUSC2, RPS14, IL1B, WWTR1, NECAB2, PLLP, ROPN1B, SEMA6D, DOK5, TSPYL1, DUSP9, ADD3, F11R, FIP1L1, MAGT1, CELA2B, TMEM50B, PAMR1, PCYOX1, COQ8A, AMFR, INSL5, AASS, PSD, PDIA2,
OSTM1, CSF3, S1PR2, CYB5R2, PSMC3IP, HSPA4L, BCL10, CLDN6, PPY, AMD1, RPL32, MAP2, TONSL, RPL21, PCDHB3, WNT8B, TSPAN13, ZNF271P, RPS13, ORC6, IGF2-AS, TBC1D15, NDUFAF1, CRYGC, FAM162A

Gene list: BRD-K76691746
